CA-72-UL91_0.01uM
Homo sapiens, Harmonizome dataset NIBR DRUG-seq U2OS MoA Box Gene Expression Profiles

Dose=0.01uM, Z-Asp-CH2-DCB, Caspase 1 (IL-1beta Converting Enzyme) Inhibitors targeting CASP1 (Novartis, 9911778)

Link: https://pubchem.ncbi.nlm.nih.gov/compound/9911778
Set type: drug perturbation
Association: gene-drug perturbation associations by differential expression of gene following drug perturbation
Measurement: gene expression by RNA-seq

Increased expression (5):
- COX7C (cytochrome c oxidase subunit 7C)
- KRT81 (keratin 81)
- KRT18 (keratin 18)
- RPS28 (ribosomal protein S28)
- DLGAP2 (DLG associated protein 2)

Decreased expression (3):
SLC22A17, PPP1CA, GGCX
